Set: GRPR
Species: Homo sapiens
Database: Harmonizome dataset LINCS L1000 CMAP CRISPR Knockout Consensus Signatures
Description: gastrin-releasing peptide receptor. Gastrin-releasing peptide (GRP) regulates numerous functions of the gastrointestinal and central nervous systems, including release of gastrointestinal hormones, smooth muscle cell contraction, and epithelial cell proliferation and is a potent mitogen for neoplastic tissues. The effects of GRP are mediated through the gastrin-releasing peptide receptor. This receptor is a glycosylated, 7-transmembrane G-protein coupled receptor that activates the phospholipase C signaling pathway. The receptor is aberrantly expressed in numerous cancers such as those of the lung, colon, and prostate. An individual with autism and multiple exostoses was found to have a balanced translocation between chromosome 8 and a chromosome X breakpoint located within the gastrin-releasing peptide receptor gene. [provided by RefSeq, Jul 2008] (NCBI Entrez Gene Database, 2925)
Link: https://ncbi.nlm.nih.gov/gene/2925
Set type: gene perturbation
Association: gene-gene associations by differential expression of gene A following perturbation of gene B
Measurement: gene expression by L1000 assay

Increased expression (250):
S100P, BIRC3, DNAJC12, ATF3, BASP1, CAMK2N1, TFF1, BTG3, CXCL8, CXCL13, RELB, VNN1, MAP1LC3B, KRT19, SLC2A1, DUSP2, PCNA, NR4A2, CST7, CSTA, PTGS2, CA12, CD9, SLC2A5, CDKN1A,
ISG20, NFKBIE, RGS10, FOSL2, OLFM1, CHAC1, KRT13, PLAUR, TSPAN1, ASNS, LINC00623, TNFAIP3, AOC1, SAT1, XIC, MSMB, RGS13, RFTN1, SMAD3, PMAIP1, CSRP2, YPEL5, VAMP8, AGR2, PPP1R15A,
TFPI2, VEGFA, SCGB2A2, SERPINA1, VCAM1, CHGB, ITM2C, SLC38A1, DMTF1, SELE, EGLN3, PAEP, GALNT14, ACOT7, WFDC1, GBP2, HOXB7, IER5, STK10, GADD45A, OGA, ABCG1, PRPF4, ADM, LAMB3,
CRIP1, PPP1R16B, C21orf91, TKTL1, HOXB6, PLCB1, CFDP1, HSPA6, BCL2A1, WT1, PIGA, ODC1, IFT20, SLC6A8, MAL, SLC7A11, RGCC, RNF7, SLC44A4, LAMC2, AHNAK2, PFKP, CXCL3, ATOX1, FBXO11,
HMGN5, FAM13B, KYNU, FTH1, BLNK, EAPP, TSC22D1, GRAMD2B, SLC35A3, HIVEP1, SLC31A2, IFNG, CREM, KMO, GLRX, PRSS21, KLRC3, PLAU, PDCD4, SI, PTBP3, ACD, CXCL1, ATXN1, SPIB,
MS4A3, PSAP, GRN, GRIA2, GALNT12, RBKS, OLFML2A, HK2, AKAP9, SLC2A3, CCL20, IGFBP4, ABHD6, RNASE2, SCNN1A, CXCL2, TDP2, NDRG1, MIR22HG, TCN1, KRT20, UCP2, SLC26A3, PBX1, RAPGEF4,
SLC1A1, BID, FRS2, EVI2A, BUD31, H2AC6, NR0B1, ZNF165, HECA, CD40, BAG3, CYP3A5, MXI1, TCL1A, MYRF, P4HA2, KIN, DDIT3, IL1B, FBN2, SRGN, TUFT1, ZYX, NELL2, TMEM243,
SMPDL3A, PTGDS, TCIM, PDZK1, FOXF1, TOB1, IL1A, NVL, POLG2, USP36, ING2, PTBP2, SCGB2A1, ZNF394, ZFYVE16, ZNF331, HSD11B2, CREG1, PTHLH, NR4A3, MEIS1, SORD, ESR1, EIF4A3, MATN2,
FAM114A1, PPP2R3C, NUSAP1, SNRPB, RABAC1, JOSD1, DYNLT1, ADGRG2, USP46, CITED2, TRPA1, GRK5, C14orf132, SLC39A8, PRTN3, SH3BGR, TRAF3, TBC1D1, BRAP, ETHE1, G0S2, ARL14, KLF4, JUNB, ZNF804A,
VCPKMT, CHMP2B, EIF4A2, ADPRM, MPO, MT1F, MUC5B, GCH1, CREB3, MAFF, ENPEP, SLC14A1, HSPA2, NAT1, BEX4, PDE1A, BNIP2, HAUS3, GM2A, SIK1, TENT5C, ZNF267, CD83, TNIP1, BBOF1

Decreased expression (250):
HMGCS1, DNAJA3, LCP1, EIF5A, MGP, CXCL14, DHCR24, CFI, RNASE1, DPYD, CHI3L1, PRR7, IARS2, ALDH1A3, DAPK1, CHP1, RPS4Y1, SFRP1, ARID4A, CNN3, ADI1, SFRP4, ITGBL1, DYNLL1, EML3,
POSTN, GLS, MYH10, SPRY1, OXA1L, HOPX, HNMT, PDPK1, ADIPOQ, FMO2, PGGHG, PLS3, ELN, AZGP1, OPHN1, PTGIS, IFI6, MFHAS1, PBX3, C2CD5, TAGLN, LGR5, DHDDS, ADH1B, LAPTM4B,
PLIN1, TRIB2, LAMC1, PTP4A3, ENAH, ZNF512B, XPO7, GABRP, ACTB, TFPI, PALMD, SLIT2, NFIB, BEX1, NFATC3, ADGRL2, SCD5, CNOT7, GPC3, ASCL1, EPHX1, NDRG2, EFEMP1, CASP10, LMO3,
SLC6A14, KAZN, RNASE6, WWTR1, DPYSL3, SC5D, COLEC12, ANPEP, PLSCR4, SIRT3, BGN, ALB, AGAP1, SDC1, GLO1, NES, ID4, PCYOX1, MDFIC, CELF2, CYP1B1, SELL, CHRDL1, AKAP1, TM4SF1,
ITPR3, PLBD1, PPL, ITIH2, FASN, CD58, PLEKHB1, LDOC1, LYN, ENC1, DCN, LIMCH1, TCTN2, PRDX2, SRPRA, GAS7, SFTPA2, ZNF91, PROM1, SOX9, KIF20A, ARL5A, RSAD2, STT3A, CD93,
SUB1, PON3, PGC, GTPBP8, C3, PTPRN2, VTCN1, IFITM1, PMP22, UTRN, MFAP2, SPIN1, CYP27A1, FSTL1, FABP4, LAMA4, TNFRSF12A, KLF2, THBS4, SFTPB, SLC5A6, ESYT1, CDC20, LTBP2, RELN,
ABCA8, PAM16, GUCY1A1, ADCY7, PLK2, WASHC4, MTERF3, APOA2, F3, IFITM2, MEX3D, XAF1, ATP5F1D, MTUS1, SPTBN1, FGL1, F12, APLP2, NR0B2, TSPAN4, KRT23, TTLL4, RXRA, MTHFD1, SLC4A4,
AGT, STUB1, RGS5, HOXA5, NFAT5, NEAT1, SAA4, EXPH5, SRSF1, GAS1, IFI44L, PNMA2, SPINK2, ZMPSTE24, NOTCH3, IL17RB, DDR2, H2AC25, CD163, TNPO2, EPHB2, ABHD2, KPNB1, MYH11, ITGA4,
DPAGT1, HACD3, ITGA7, EIF1AY, KCTD14, PCDH9, CBX3, CXCL12, SEC14L1, TSPAN14, NPEPL1, NEK7, KDM5D, ATP6V0E2, CTDSPL, POLR2L, KPNA6, PRDX4, GTPBP3, CEP15, CSGALNACT1, ETV5, EHBP1, FBLN2, KCTD12,
SERPINF1, ABLIM1, JAG2, NUCKS1, SQLE, DHRS1, OSMR, SNRNP40, RGL1, ELOVL5, SKIC2, TINAGL1, ICAM2, WEE1, MSMO1, PDGFRA, CD300A, ZFHX4, BST2, CILP, TSPYL5, LRP1, CDC42EP1, RHOBTB3, MAPRE2
